Organism: Homo sapiens
Source: Enrichr library LINCS L1000 Chem Pert
Set type: genes differentially expressed after treatment with a drug or compound
Resource: https://clue.io/

Up-regulated or higher (162):
AASS, ABCA4, ABL1, ACVR1, ADCY2, ADH5, AKR1C3, ALDH18A1, ALDOB, ALOX5AP, AMDHD2, ANKMY1, AOX1, APMAP, APOE, APPBP2, ARHGAP28, ARID4B, ASGR2, ASMT, ASMTL, ATG12, ATG9A, ATP2B1, AURKA,
BBIP1, BRD3OS, C11orf71, C2CD5, C5, CA12, CALHM2, CALM3, CALU, CASP10, CBLL1, CCDC59, CCHCR1, CCL18, CD55, CDC14A, CDC14B, CDC25B, CDC45, CDK2, CDKN2D, CEP72, CERS4, CFAP45, CFH,
CGREF1, CHRDL1, CIZ1, CLCN7, CLTA, COL1A1, COQ8A, CRADD, CREB3L1, CRHR1, CYB5R2, CYP4F11, DAG1, DCAF10, DCAF11, DCK, DFFB, DHRS12, DNAJC6, DNAJC9, DPP3, EDA2R, EIF1AX, EIF4EBP2, ENPP1,
EPOR, EPS8, FBXL12, FOXG1, GAPDH, GHR, GHRHR, GNB5, GRID2, GRN, GTPBP1, GYPA, H3C11, HADHA, HDC, HEMK1, HEY1, HIGD1B, HIGD2A, HLA-DRA, HNRNPA3, HOMER2, IFNA2, IGFBP1, IGFBP2,
INHBE, IQGAP1, ISL1, LAGE3, LHCGR, LOXL2, LSM14A, MNAT1, NAXD, NFKBIA, NKAPD1, NOTCH1, NOX4, NPEPL1, NPY, NQO2, NTRK2, P4HTM, PAX8, PKP3, PLP1, PLXDC1, PLXNA1, PODXL, PPARG,
PPP1R14B, PRCP, PTGDR, PTPRA, RBM15B, REEP4, RENBP, RFPL2, RFX1, RGS5, RNASEH2A, RPA1, RPL18, RREB1, RSU1, SIKE1, SIRT3, SKIC2, SLC22A1, SLC30A10, SLC3A2, SNCA, SORBS3, SOX11, SPACA9,
SPAG7, SPPL2B, SSTR3, STX1A, TLCD3A, TMEM230, TMEM97, TRIM13, UBQLN2, VWA7, WASHC3, ZC3H7B

Down-regulated or lower (81):
ABHD2 ACOT7 ACSL5 ACTB AKAP9 AKR7A3 ANKRD36BP2 ANO3 ANXA2P3 APBA2 ASGR1 BAD BAX BCKDHB BCL7A BRAP CABIN1 CALM3 CALML5 CANT1 CAPN2 CCNF CCNP CDK10 CEP57
CHIC2 CLINT1 CNIH1 COPB2 DCAF6 DDX6 DICER1 DOK1 DPP6 ECEL1 EDA EFCAB14 FER1L4 FGF2 FKBP1A FKBP4 FLNB FOXD2 FRS3 GABRE GINS3 H2BC8 HMBS HNRNPH2 HPGDS
HSF1 IGFALS IGSF3 IL16 INKA2 ITGB5 KCNK15 LILRB3 LPGAT1 MAPKAPK2 MBNL2 MRPL19 MYL9 NUS1P3 ODR4 OXCT1 P4HA2 PAICS PCM1 RBM6 RECK RGS10 SLF2 SMNDC1 TMEM242
TNIP1 TUBB6 UBE3C ZMYM2 ZNF148 ZNF862

Set: CPC009 VCAP 24H-BRD-K14788918-10.0
